Gene set: Transcriptome-Wide Er Stress-Induced Nih3T3 GSE103667 1
Species: Mus musculus
Database: Enrichr library RNAseq Automatic GEO Signatures Mouse
Study: GSE103667
Set type: genes differentially expressed between conditions of a GEO RNA-seq study

Up-regulated or higher (250):
Ldlr, Gm10476, Txnip, Vcp-rs, Map3k14, Zfp951, Plk2, Nfil3, H2ac15, Slc26a11, Ddit4, BC034090, Trit1, H4c9, Zfp36, Hyou1, Slc9a8, Egr1, Zbtb49, Ell, GM42742, Zscan22, Unk, GM42688, Gm13835,
Lif, H3c11, Snhg16, Epc1, Helz2, Usp36, Slc3a2, Nfrkb, Fgf21, Flnb, Ltbp2, Aste1, Rnd3, Ier3, Ticam1, Slc22a21, Arid5a, Slc1a4, Itpr3, Trib3, Gm10557, Rcan1, Itga5, 2410002F23Rik, Soat2,
Kif18b, Epha2, Hspa5, H2ac23, Eif4a2, Junb, Grhl1, Amotl2, Dusp6, Egr2, Zfp61, Fgd3, Stx1a, Phlda1, H2ac18, Gadd45g, Xbp1, Usp19, Zscan2, Jrk, Fbxl12, Ap5b1, Aacs, Gadd45a, Rgs3,
Osbpl7, Mrtfa, Mthfr, Ccnl1, Usp17lb, Herpud1, Iqgap1, Gata3, Filip1l, Zscan20, Thbs1, Mfsd2a, Syvn1, Sesn2, Trmt44, Arfgap1, Cyp4f17, Napb, Kifc1, Sdf2l1, Ptger4, Med26, Clcn7, Gm28042, Adamts1,
Klf6, Phf21b, Zfp646, Chac1, Atf3, Creld1, Jun, Ppp1r10, Dlx2, Ier5l, Rassf1, H2ac7, H2bc8, E4f1, Mapk8ip3, H2ac20, Errfi1, Cyp46a1, 9130008F23Rik, Gm10233, HIST1H2AP, Gadd45b, Lzts1, Gm15080, Zc3h3,
Ciart, Irs2, Polr2a, Zfp746, Slc66a1, Tnfaip3, Usp17le, Abtb2, Bcdin3d, Atf4, Gm45062, Tbc1d2, Kifc5b, Brd2, Taf1d, Wnt1, Plec, Zfp212, Zfp707, Clcn6, Nuak2, Hbegf, Dusp2, Klf2, Ccdc134,
Smg9, Zup1, Dync1h1, Rabggtb, H1f2, Zfp956, Upf1, Ccn1, Csrnp1, Adnp2, Tsc22d3, Stat2, Edn1, Arrdc2, Zfp202, Fam110b, Zkscan6, Gm13285, Dusp1, Dmrta2, Cfap43, Ighmbp2, Plcd3, Creld2, Syne3,
Ccn2, Hoxa1, Nfkbia, Pex5, Ppp1r15a, H2ac10, Lcmt2, Flnc, St6galnac2, Yju2b, Arhgef18, Klf10, H2bc12, Prdm15, Zbtb48, Traf1, Myc, Arc, Traip, Usp17la, Dyrk3, Lss, Zfp57, Mettl25b, Id1, Kdm4b,
Sugp2, H2ac25, Fos, Stc2, Zfp623, Alkbh1, Fosl2, Fosb, 4921536K21Rik, Rad52, Smad7, Tcim, Fhod1, Siah2, Cited2, H1f3, F3, Clk1, Osr1, Rgs16, Gm13283, Fasn, Amigo3, Itfg2, Ubc,
Zfas1, Ier2, Ptgs2, Hinfp, Cspg4, Id3, Snai1, Osgin1, Rrp12, Atrip, Relt, Cxcl1, Snai2, Clk3, Slc43a2, Rnd1, Dusp8, Lpin1, Tchp, Szt2, Trmt13, Zscan25, Hmgcr, Ddit3

Down-regulated or lower (250):
Abi2, Adcy1, Ago1, Aida, Ak3, Ak4, Amd-ps4, Amd1, Ap3s1, Apoo, Apool, Arl2bp, Atp5me, Atp5mj, Atp5mk, Atp5pb-ps, Atp5pf, B230307C23Rik, B2m, B3galnt1, B4galt5, Bag1, Basp1, Bbip1, BC028528,
Bicc1, Bpnt2, Btc, Btg3, C1d, C1galt1, Calm2, Carmil2, Cbx2, Cbx5, Ccdc167, Ccni, Ccsap, Cd24a, Cd300lb, Cdc42bpa, Cdk19, Cdk5r1, Cemip2, Cep15, Cfp, Chp1, Cmc1, Cmtm4, Cnot6,
Cox17, Cox6b1, Cox7a2, Cox7b, Coxfa4, Cript, Ctdspl, Dazap2, Dbi, Dctpp1, Dennd11, Dicer1, Dipk1a, Dynlt1a, Dynlt1c, Dynlt1f, Eeig2, Eid1, Eif4ebp2, Endod1, Eny2, Eva1a, Fabp5, Fam120a, Fam149a,
Fam171a1, Fam20b, Fam241a, Ftl1-ps1, Fundc2, Fzd4, Gatad1, Glrx, Gm10132, Gm10182, Gm11451, Gm13328, Gm14048, Gm15725, Gm16589, Gm17383, Gm18588, Gm20521, Gm2427, Gm29216, Gm4199, Gm4202, Gm44911, Gm4617, Gm527,
Gm6166, Gm7666, Gm7809, Gm8113, Gm9385, Gm9761, Gm9800, Gng10, Gng12, Gnptab, Gpx8, Gsta4, Gstm1, H3f3a, H3f3a-ps2, Hbb-bh1, Hipk3, Hmgn2, Hoxa7, Hsbp1, Hyal2, Hypk, Ids, Ifi30, Ifngr2,
Iftap, Impdh2-ps, Klhl5, Lgals2, Llph-ps2, Lmnb1, Lpar6, Lpgat1, Lrp11, Lrrc58, Lsm3, Ly6a, Marcks, Megf9, Mex3b, Mex3c, Mex3d, Mgst1, Mindy2, Mnd1, Pfn2, Mr1, Mrpl18, Mrpl42, mt-Co1,
mt-Co2, mt-Co3, mt-Cytb, mt-Nd1, Mthfd2l, Ndufb3, Nop10, Nudt4, Nxph3, Oaf, Ogfrl1, Ogn, P2ry2, Pcdhb17, Pcdhb21, Pcdhb5, Pcdhga6, Pcdhgc5, Pclaf, Phb1, Pi15, Plekhb1, Pomp, Ppp1r3e, Prkg2,
Pgf, Ptma, Purb, Pxdn, Rab7b, Rac1, Rbis, Rbm3-ps, Rbm8a2, Rhoq, Rida, Rmnd5a, Rnf145, RP24-560O24.2, Rpa3, Rpl13-ps6, Rpl36a-ps3, Rps24-ps3, Rps8-ps5, Ryk, S100a11, S100a4, Samd10, Scara3, Setd7,
Sfrp2, Skida1, Skp1, Slc16a9, Slc19a2, Slc35b4, Slc40a1, Smim11, Smim30, Snn, Snx25, Snx3, Spred1, Srd5a1, Stim2, Sub1, Sumo2, Tcea1-ps1, Tceal9, Tcf4, Tet1, Tlcd3a, Tm4sf1, Tma7, Tmsb10,
Tmsb4x, Tnrc6a, Tpgs2, Tpm4, Trappc1, Ttbk2, Txn1, U90926, Ube2d1, Ube2l3, Ubtd2, Uqcrb, Uqcrh, Usp12, Vip, Wdr83os, Xkr8, Ybx1, Zbed6, Zcchc24, Zfp106, Zfp704, Zfp706, Zfp931, Zmat3
